Organism: Homo sapiens
Source: Enrichr library LINCS L1000 Chem Pert Consensus Sigs
Set type: genes differentially expressed after treatment with a drug or compound
Resource: https://maayanlab.cloud/sigcom-lincs/#/Download

Up-regulated or higher (237):
ABCA3, ADGRA3, ADI1, AHCYL2, AKR7A2, AKR7A3, AKT1, ALDH2, ALDOA, ANKRD10, ANXA3, APMAP, APOC1, ARL3, ARMCX2, ASCL1, ASL, ATP2A3, BCL7A, BNIP3L, C4BPA, CAAP1, CADM1, CALCA, CASP3,
CBFA2T3, CCDC85B, CCDC92, CCNE2, CDH17, CEMIP2, CHD4, CHMP4A, CIRBP, CKS2, CLIC3, COL11A1, COL4A3, COL4A5, COL4A6, CPEB1, CPNE3, CRTAP, CTNNAL1, CUX1, CYBA, CYFIP2, DAG1, DDX3Y, DHFR,
DHTKD1, DIO1, DMAC2L, DMBT1, DMTF1, DPP8, DPY19L4, DSP, DUOX2, DUSP14, DYNC1H1, EGR1, EIF1AY, EIF4G1, ENAH, ENTPD4, EZR, FAM50A, FBXO21, FGA, FIS1, FKBP3, FOXF1, G3BP1, GADD45B,
GALC, GBE1, GDI1, GINS2, GLB1, GLG1, GNB5, GPRC5A, GPX1, GPX2, GSTM3, GSTZ1, HHEX, HMGN2, HNRNPAB, HSD17B4, ID1, IGFBP1, IMPDH2, ITPK1, JAK1, KDM1A, KDM3B, KDM5D, KIF2C,
KLF10, KPNA2, KTN1, LAGE3, LANCL2, LBP, LGMN, LIG1, LOXL2, LRPAP1, LYZ, MAGED1, MAML1, MAN2A1, MAP3K3, MARCKSL1, MATN2, MLXIP, MMP10, MOAP1, MXD4, MYBL1, MYCBP, MYL6, MYO6,
NADK, NDUFB1, NDUFB2, NID2, NMT2, NMU, NQO1, NUDT15, NXN, ODC1, OGFOD3, OLA1, ORM1, PAK2, PARP1, PAX5, PBX3, PCCB, PCDH17, PCDH9, PCYOX1, PDCD6IP, PDK1, PFKL, PFN2,
PGM1, PHACTR2, PHTF2, PIN1, PLCB4, PLOD2, PNKP, PNMA1, POLR2E, POLR2L, POP5, PPP1CC, PPP3CB, PRAF2, PRAME, PRKAR2B, PSIP1, PSMB3, PTCH1, PXDN, R3HDM1, RABEP2, RANBP1, RBBP7, RBM25,
RBM3, RBM6, RCBTB1, RCOR1, RHOB, RNF130, ROGDI, RPS4Y1, RRM2, RSRP1, RTN3, RUFY1, RUFY3, SAP130, SCAND1, SERPINB1, SFPQ, SGCB, SIK1, SKP1, SLC25A11, SLC25A3, SLC25A4, SLC25A6, SNRNP25,
SOX17, SPAG6, SPAG7, SPG7, STUB1, STXBP1, TAX1BP3, TCL1A, TFF1, TFF3, TIMELESS, TPD52L1, TRMT5, TRRAP, TSPAN13, TSPAN3, TTC3, TUBA1A, TUBB3, TUBB4B, TUBB6, TXNDC9, TXNIP, UBE2A, UCP2,
UGCG, UQCR11, UQCRQ, USP11, USP9X, VBP1, VCL, VNN1, WASHC4, WWC3, ZCCHC14, ZSCAN18

Down-regulated or lower (245):
ABCG2, ABLIM1, ACAA2, ACTA2, ACTG2, ADAMTS5, ADGRG1, AHNAK, AHR, ALDH1A3, ANK2, ANPEP, ANXA1, APOBEC3G, APOD, APOL3, AQP3, ARHGEF3, ASNS, ATF1, ATF4, ATG3, AZGP1, BBOX1, BCAM,
BCAT1, BHLHE41, BIRC3, C1R, C1S, CALB1, CALML5, CASP4, CBR3, CCL2, CDC42EP3, CDKN1A, CEACAM1, CEACAM5, CEACAM6, CEBPB, CFD, CHI3L1, CHL1, CHP1, CHRDL1, CLDN8, CLEC2B, COBL, COL15A1,
COL4A2, COL6A3, COLEC12, CPA3, CRABP2, CRYAB, CRYBG1, CSTA, CXCL14, CXCL5, CXCL8, CYB561, CYP1B1, DACH1, DAXX, DDB2, ECH1, ECM1, EFHD1, EMP1, EMX2, ENPEP, FABP5, FABP7, FAS,
FASTKD5, FBL, FGF13, FHL2, FKBP11, FMOD, FN1, FOXO4, FSCN1, FXYD5, GAS1, GATM, GBP1, GBP2, GDF15, GLUL, GNPDA1, GPR171, GPR87, GRB10, HERC6, HERPUD1, HMGCS1, HMOX1, HOMER3,
HOPX, HPGD, HSPB1, HTATIP2, ICAM3, IFI16, IFI44, IFIH1, IFIT1, IFIT3, IFIT5, IFITM1, IFITM2, IFRD2, IGF1, IGFBP3, INHBA, INHBB, IRS2, IVNS1ABP, JADE2, JMJD6, KCNN4, KRT14, KRT15,
KRT17, KRT23, KRT81, LIPA, LOX, LPAR1, LPAR6, LPL, LY6D, LY6E, LYPD3, MAFB, MAOB, MAPK13, MFAP2, MLPH, MMP7, MSMO1, MT1E, MT2A, MUC16, MXI1, MYH11, MYLK, NAMPT,
NDRG2, NMI, NR2F1, NRN1, NUCB2, NUPR1, OAS1, OAS2, OAS3, OLFML2A, P3H2, PCOLCE, PDE4B, PDGFD, PDLIM2, PERP, PHGDH, PI3, PLAAT4, PLAC8, PLIN2, PLPP2, POLE2, POSTN, PRKCA,
PRSS23, PRSS8, PSMB8, PSMB9, PTGER2, PTGES, PTN, PYCR1, RAB29, RAP1GAP, RASGRP1, RBM47, RGCC, RGS1, RNF128, RNF167, S100A11, S100P, SCD, SCD5, SCEL, SECTM1, SERPINB2, SERPINB5, SGCE,
SLC1A3, SLC2A10, SLC39A8, SLC3A2, SLC7A1, SLC7A11, SLPI, SMAGP, SMCO4, SMPDL3A, SNAI2, SNAP25, SORBS1, SORBS2, SORBS3, SPARCL1, SPATS2L, SPINK1, SPINK5, SPRY1, SPRY2, STEAP1, TAP1, TARP, TM4SF1,
TNC, TNFAIP6, TNFSF10, TP63, TPSAB1, TPSB2, TRIM29, TRIP6, TSC22D3, TSPAN4, TSPO, TUBA4A, UBE2L6, UQCRH, VDR, XBP1, ZDHHC6, ZNF189, ZNF232, ZNF91

Gene set: PFI-1
